Set: Sildenafil_NCI-H2030
Species: Homo sapiens
Database: Harmonizome dataset Tahoe Therapeutics Tahoe 100M Perturbation Atlas
Description: Sildenafil perturbation in NCI-H2030 cell line (Tahoe Therapeutics)
Set type: drug perturbation
Association: gene-drug perturbation associations by differential expression of gene following drug perturbation
Measurement: gene expression by RNA-seq

Increased expression (100):
ERO1A HSP90AA1 HSP90AB1 ZFAND3 SAMD4A TPM3 CRIM1 FMNL2 MACF1 GPRC5A KTN1 PLOD2 TRIO FNDC3B NPM1 USP3 EEF1A1 APP WDR43 PUM2 HSP90B1 HNRNPU MATR3 UBASH3B MLLT10
RPS4Y1 KMT2E PTK2 DYRK1A PARD3 TPD52 SPTBN1 CMIP BCLAF1 UBR5 FAM168A RBM25 BIRC6 NEDD4L PRPF40A AKAP13 KDM3A CALR RBPJ DOCK4 CTNNA1 MYOF FXR1 PYGL RNF145
RBM39 ANKRD11 PUM1 WAC PPP1R15A DNAJC5 SLC2A3 SRGAP1 YBX3 JAK1 ERBIN TLK1 VIM ACTR3 DOCK5 PPP2R2A GLS2 TFG RAB1A FOXO3 TRA2A ADAM9 RSRC2 PSMD14 RICTOR
ZNF292 CAMTA1 DYNC1H1 IGFBP3 HDGF PAWR HIF1A RTN4 SYNCRIP MAP4K5 TRA2B KIF5B SHANK2 KCNMA1 NAMPT SMURF2 ITGB1 BNIP3L SFTPA2 IQGAP1 ADAM17 HIVEP2 YAP1 RBM33 LPP

Decreased expression (100):
- MT2A (metallothionein 2A)
- FTL (ferritin light chain)
- PM20D1 (peptidase M20 domain containing 1)
- TXNRD1 (thioredoxin reductase 1)
- GRAMD1B (GRAM domain containing 1B)
- ROBO2 (roundabout guidance receptor 2)
- TMSB10 (thymosin beta 10)
- GAPDH (glyceraldehyde-3-phosphate dehydrogenase)
- EGR1 (early growth response 1)
- TFPI2 (tissue factor pathway inhibitor 2)
- PDE4D (phosphodiesterase 4D)
- OSMR (oncostatin M receptor)
- SLC7A11 (solute carrier family 7 member 11)
- CYP1B1 (cytochrome P450 family 1 subfamily B member 1)
- KYNU (kynureninase)
- HDAC9 (histone deacetylase 9)
- RPL19 (ribosomal protein L19)
- SLC38A2 (solute carrier family 38 member 2)
- PTP4A1 (protein tyrosine phosphatase 4A1)
- IGF2 (insulin like growth factor 2)
- NTN4 (netrin 4)
- WWOX (WW domain containing oxidoreductase)
- RPLP0 (ribosomal protein lateral stalk subunit P0)
- RPLP1 (ribosomal protein lateral stalk subunit P1)
- VMP1 (vacuole membrane protein 1)
- NQO1 (NAD(P)H quinone dehydrogenase 1)
- RAD21 (RAD21 cohesin complex component)
- EIF1 (eukaryotic translation initiation factor 1)
- NCOA7 (nuclear receptor coactivator 7)
- RPL23 (ribosomal protein L23)
- RAD51B (RAD51 paralog B)
- KLF6 (KLF transcription factor 6)
- MTHFD2L (methylenetetrahydrofolate dehydrogenase (NADP+ dependent) 2 like)
- SPIDR (scaffold protein involved in DNA repair)
- TPT1 (tumor protein, translationally-controlled 1)
- THSD4 (thrombospondin type 1 domain containing 4)
- RHOA (ras homolog family member A)
- LOC102724023 (glutamine amidotransferase class 1 domain containing 3B)
- PDE10A (phosphodiesterase 10A)
- BICC1 (BicC family RNA binding protein 1)
- IGF1R (insulin like growth factor 1 receptor)
- FGG (fibrinogen gamma chain)
- MT1X (metallothionein 1X)
- RPL8 (ribosomal protein L8)
- RPS21 (ribosomal protein S21)
- FGB (fibrinogen beta chain)
- SEMA3A (semaphorin 3A)
- MBNL1 (muscleblind like splicing regulator 1)
- TDP2 (tyrosyl-DNA phosphodiesterase 2)
- ITFG1 (integrin alpha FG-GAP repeat containing 1)
- FBXL17 (F-box and leucine rich repeat protein 17)
- AGO2 (argonaute RISC catalytic component 2)
- KPNB1 (karyopherin subunit beta 1)
- UQCRB (ubiquinol-cytochrome c reductase binding protein)
- NABP1 (nucleic acid binding protein 1)
- PITPNC1 (phosphatidylinositol transfer protein cytoplasmic 1)
- STEAP1B (STEAP family member 1B)
- TUBB (tubulin beta class I)
- BICD1 (BICD cargo adaptor 1)
- RPS5 (ribosomal protein S5)
- PPP1R10 (protein phosphatase 1 regulatory subunit 10)
- COX6A1 (cytochrome c oxidase subunit 6A1)
- RPS23 (ribosomal protein S23)
- MAML3 (mastermind like transcriptional coactivator 3)
- NAALADL2 (N-acetylated alpha-linked acidic dipeptidase like 2)
- MIPOL1 (mirror-image polydactyly 1)
- ATP5F1B (ATP synthase F1 subunit beta)
- ASPH (aspartate beta-hydroxylase)
- TBC1D32 (TBC1 domain family member 32)
- CXCL2 (C-X-C motif chemokine ligand 2)
- SEMA3C (semaphorin 3C)
- GSTP1 (glutathione S-transferase pi 1)
- MAN1A2 (mannosidase alpha class 1A member 2)
- RIMS2 (regulating synaptic membrane exocytosis 2)
- NSUN6 (NOP2/Sun RNA methyltransferase 6)
- ZNF804A (zinc finger protein 804A)
- MASTL (microtubule associated serine/threonine kinase like)
- SLC25A5 (solute carrier family 25 member 5)
- ATP5F1E (ATP synthase F1 subunit epsilon)
- RPL36 (ribosomal protein L36)
- PNRC1 (proline rich nuclear receptor coactivator 1)
- TCIM (transcriptional and immune response regulator)
- DTNB (dystrobrevin beta)
- NFE2L2 (NFE2 like bZIP transcription factor 2)
- PRR11 (proline rich 11)
- RSPO3 (R-spondin 3)
- SSH1 (slingshot protein phosphatase 1)
- IER2 (immediate early response 2)
- STAU2 (staufen double-stranded RNA binding protein 2)
- PCLO (piccolo presynaptic cytomatrix protein)
- AREG (amphiregulin)
- PHLDA1 (pleckstrin homology like domain family A member 1)
- ETFA (electron transfer flavoprotein subunit alpha)
- AKAP12 (A-kinase anchoring protein 12)
- CDK12 (cyclin dependent kinase 12)
- SERF2 (small EDRK-rich factor 2)
- RPS20 (ribosomal protein S20)
- TNPO1 (transportin 1)
- RPL35A (ribosomal protein L35a)
- R3HDM2 (R3H domain containing 2)
